Perturbed factor: YBX1 (DataSet_01_256)
Species: Homo sapiens
Database: KnockTF
Method: differential expression after knockdown or knockout of a transcription factor or cofactor; direction is not given

Most changed genes, in the source's order (500):
MMP1, SERPINB2, KISS1, TELO2, YBX1, SNCAIP, IL13RA2, CDH11, CSF2, IL1B, SPARC, LOX, DDIT4L, EEF1A2, TFF3, TCEA3, KRT81, CASP3, RGS4, IL1A, MUC1, LOC654433, MAP4K4, PADI4, OXTR,
ITGB2, INHBB, IL24, THBS2, MPP4, CEMIP, PDE1C, GINS4, EDN1, SCG5, TH, ACOX2, SPDEF, EFCAB14, PAIP2, ARSJ, CPA3, CHST7, FZD4, COL8A1, HLA-DRA, DUSP1, PTPRB, S100A3, PLXNA1,
ALPK2, AFF3, CA9, S1PR3, BMP4, TNFRSF11B, MATN2, HECW2, MYH10, PTK7, POLR3GL, CRADD, CLDN1, NLRP3, BMPER, MYADM, SLCO4A1, GPRC5C, CCNA1, NMU, MAMDC2, LOC100216001, G0S2, CDKN2D, TMEM171,
LY96, S100A4, HCLS1, TNFRSF1B, NUP210, MAOA, S100A2, IGFBP4, HLA-DPA1, LAPTM5, H1-2, SLC4A11, PRR16, ADGRF1, SPRY1, RALBP1, NCF2, MT1F, TRIB2, ACTG2, KLHL3, IFITM1, TSPAN8, F13A1, KRT80,
LOC100127888, EBAG9, PHLDA2, CXCL8, CRABP2, STX1A, ZCCHC17, SNAI2, DCAF7, TMEM163, TXNIP, TFF2, FOXC1, MALL, ALDOC, VSTM2L, ADAMTS9, SOWAHC, ANGPTL4, PLCG2, GSPT2, GSAP, ANOS1, LOC730101, ADAMTS6,
H2AC6, LIPG, FBXO33, ALDH3A1, PSTPIP2, GPR68, RGMB, TOX2, PTGES, TMX1, SRPX2, KRT86, FJX1, DOCK10, LPP, CALB2, ITPRIPL2, RPH3AL, EHF, COX17, SCNN1A, SUSD3, VSTM1, CDA, CITED2,
BMP2, WASF3, BAMBI, HLA-DRB6, PTPRE, LAMA4, CIAO2A, PLLP, FGD1, IGF2BP3, CRTC3, IL11, TUBB6, DYSF, PPL, CD82, NES, KBTBD11, LIFR, LAYN, CCL20, TRNP1, CYP24A1, SGK1, ZBTB42,
GNPDA1, PLCH2, RAI14, CLDN11, ASAP3, CABYR, BCAT2, ZCCHC24, INPP4B, PTPRR, HMGB3, ECSCR, GBP2, NINJ2, CD83, RNY4, PIM1, TGFA, SPINT2, CTNNBIP1, LMO2, DCLK1, APBB1IP, ECM1, GFOD1,
PGBD3, ENO2, DOCK9, ENG, ASB9, ABLIM1, DUSP10, PDZD2, LCP1, NOXA1, PROS1, CNTNAP1, NFIC, EMC8, RCN3, SH3PXD2A, WNT7B, SERPINE1, HLA-DMB, PLPP4, TNFSF9, GADD45A, RNF144B, PEG10, KLHL5,
KLRC2, ZP3, CRYBG1, AOX1, KRTAP2-1, NRCAM, FZD8, HLA-DMA, VEGFA, CTSL, TINAGL1, MAGED1, LATS2, UBL3, KRT7, ICAM1, EPN2, RIDA, NR2F2, PIGV, CLCF1, TUBB2A, LHPP, GGCT, HBEGF,
RPPH1, S1PR1, H3C15, GALNT14, RARRES2, CLN5, PAPSS2, QDPR, TMEM64, RPL23AP7, LRATD2, TBC1D4, LXN, SLC39A11, UBN1, FAM107B, NMB, VPS25, FAM20C, CD74, ECI1, CHST15, ATG12, HSD17B2, SMARCA4,
DDX60L, MXD3, FBP1, MMP9, TNFAIP2, RHBDD2, GNG11, SPAG4, CALHM3, S100A16, THBS1, TACC2, ADGRL2, IL7R, TSPAN9, BCYRN1, SSR3, ETFB, ETS1, FSTL1, TTLL5, TMEM144, ADAM8, CA2, PTPN22,
OLFML2A, SRGN, PDZD8, FLNC, MIR503HG, OPN3, NIM1K, HMOX2, ARID3A, LPAR2, PIMREG, HOXD1, LRP8, LACTB, TAPT1, TNFAIP3, SCARNA18, CTSW, PDE2A, CABLES2, IFRD1, CCNY, H2BC21, EFNA1, CALHM2,
TBC1D8, LPIN1, DCTN3, PLCB1, SLC2A3, PDLIM4, SERPINB5, PGAM1, TPST1, FERMT1, CCN3, COBLL1, TLN2, BACE2, ANKRD13A, DDIT4, DLEU1, GHDC, EPHA4, SOCS2, TNFRSF10A, CRACR2B, SAT1, HEG1, FBLN1,
FST, ZHX2, DOCK2, OSBPL6, ZMIZ1, WWC1, GPR137B, CAVIN3, GCA, CPD, GAS2L1, MATCAP2, RTL6, JUP, DNAH2, E2F2, DKK1, LAS1L, TRPM4, RGS2, PLEKHG4, DENND2A, CSK, CCND2, ADA,
HMGCS1, SNORA61, H2BC5, RBM47, PDE12, DYNC1I1, FCGRT, GSE1, EXOSC9, EEPD1, FKBP1A, LRRC26, NGFR, IER3, ALPL, CABLES1, EBPL, PMEPA1, TBC1D2, CAPN5, PSMG4, PPIL3, KBTBD8, F2RL1, ADAMTS1,
SNORD99, STARD3NL, APBA2, ATP2B4, TMEM45A, ERI1, TNFAIP8, LOC283050, LRRC61, ACSL5, TRAM2, MAN2A1, CEP55, GSTT2, LYPD1, TAGLN2, ZDHHC16, TSPAN14, CRLF3, JPT1, DHX32, RASL10A, ATP6V0A4, FLI1, MKI67,
STN1, ATG5, CITED4, CXADR, LAMA5, TM4SF18, KRABD4, MIR140, BLOC1S1, PPFIA4, GYG1, MFSD6, DBN1, NSMAF, POMGNT1, FLVCR1, NEDD4, LYPLA1, AIDA, SLC1A3, TEF, CHFR, TNPO1, DSCC1, ADM,
HHAT, FAM89B, CYB561A3, ADD1, HSPA2, ZNF783, DNAJC22, SREBF1, TAGLN, ASB7, NDRG1, APOBEC3G, MSRB1, TFAM, BRSK1, MAPRE3, TANC1, CST2, PTMS, WEE1, RAB11FIP5, ZNF511, CTSH, POMZP3, VAMP8,
TRIB1, HLX, SVIL, ZSCAN16, SPOCK1, REEP3, BIRC3, WDR76, SAMD5, PPIL1, SH3RF2, TBXAS1, FUCA1, MT1G, ATP11C, SRGAP1, LRFN4, RNF144A, CBLB, ZNF185, RND3, TFE3, LOC401233, CSPG4, ENDOD1
